MEF2A KD MOUSE GSE47150 CREEDSID GENE 367
Mus musculus, Enrichr library TF Perturbations Followed by Expression

Study: GSE47150
Set type: genes differentially expressed after knockdown, knockout, mutation or overexpression of the named gene
Resource: http://www.ncbi.nlm.nih.gov/geo/

Up-regulated or higher (277):
Aco2, Acot7, Actb, Actg1, Akr1a1, Aldoa, Aldoc, Amph, Ap2m1, Aplp1, Apoe, App, Arhgdia, Arhgdig, Arpc2, Atp1b1, Atp5f1a, Atp5f1d, Atp5mc3, Atp5mf, Atp5pb, Atp5pd, Atp5pf, Atp6ap1, Atp6ap2,
Atp6v0c, Atp6v0d1, Atp6v0e2, Atp6v1a, Basp1, Bex1, Bex2, Bex3, Bhlhe22, Bnip3, Bsg, Calm2, Calr, Cct5, Cct6a, Cd24a, Cd81, Cfl1, Chchd2, Chgb, Chst1, Ckb, Cntn1, Cox4i1, Cox5a,
Cox5b, Cox6a1, Cox6b1, Cox6c, Cox7a2, Coxfa4, Cpe, Crmp1, Cst3, Ctnnb1, Ctxn1, Dbi, Ddn, Dner, Dpysl2, Dstn, Dynll1, Eef1a1, Eef1a2, Eef1b2, Eef1g, Eef2, Eif1b, Eif3f, Eif4a1,
Eif4a2, Eif5a, Elob, Enc1, Ero1a, Fabp7, Fnbp1l, Fth1, Gabarap, Gap43, Gapdh, Gnb2, Gng3, Gpm6a, Gpx4, Higd2a, Hint1, Hsbp1, Hsp90aa1, Hsp90ab1, Hspa8, Hspd1, Itm2c, Laptm4a, Ldha,
Ldhb, Ly6h, Fez1, Map1lc3a, Mdh2, Mfge8, Mien1, Mif, Mlf2, Morf4l1, Morf4l2, Mpc1, Pfn2, Mrfap1, MT2A, Mt3, Psap, Myl6, Naca, Nckap1, Ndfip1, Ndrg4, Ndufa1, Ndufa12, Ndufa13,
Ndufa3, Ndufa8, Ndufb5, Ndufc1, Ndufv3, Nedd8, Nme1, Nme2, Nnat, Nptn, Nrep, Nrgn, Nsg2, Oaz1, Olfm1, Olig1, Oxct1, Pabpc1, Pdcd5, Pebp1, Pgam1, Pgk1, Pgrmc1, Pigq, Pkm,
Polr2k, Ppia, Ppib, Ppp1ca, Ppp2r1a, Prnp, Psma2, Psmb4, Psmb6, Psmb7, Ptges3, Ptma, Rab3a, Rbbp7, Rheb, Rpl10, Rpl10a, Rpl11, Rpl13, Rpl13a, Rpl15, Rpl18, Rpl18a, Rpl19, Rpl23,
Rpl23a, Rpl24, Rpl26, Rpl28, Rpl3, Rpl32, Rpl35, Rpl35a, Rpl36al, Rpl36a, Rpl37a, Rpl38, Rpl4, Rpl41, Rpl6, Rpl7a, Rpl8, Rpl9, Rplp0, Rplp1, Rplp2, Rps10, Rps11, Rps14, Rps15, Rps15a,
Rps17, Rps2, Rps20, Rps21, Rps23, Rps24, Rps26, Rps27a, Rps28, Rps29, Rps4x, Rps5, Rps7, Rps8, Rpsa, Rtn1, Rtn3, Sdhb, Selenow, Septin5, Serinc1, Serpine2, Slc25a4, Slc3a2, Snap25,
Snap47, Snca, Snx17, Snx3, Acat2, Sparcl1, Sqle, Stmn1, Stmn2, Stmn3, Stmn4, Tcp1, Tecr, Thy1, Tkt, Tma7, Tmsb10, Tmsb4x, Tomm6, Tpi1, Tsc22d1, Tspan13, Tspan3, Tspyl4, Tuba1a,
Tuba1b, Tubb2a, Tubb2b, Tubb3, Ubc, Uba52, Uchl1, Uqcr11, Uqcrb, Uqcrc1, Uqcrc2, Uqcrfs1, Uqcrh, Vcp, Vdac1, Vdac2, Vdac3, Vps28, Vsnl1, Vti1b, Wasf1, Ywhab, Ywhae, Ywhah, Ywhaq,
Zbtb18

Down-regulated or lower (235):
Aars1 Aars2 Abi3 Adat3 Ahcy Aldh3a2 Allc Ap1b1 Armcx2 Asb6 Atcay Atf4 Bach2 Bbs5 Bgn Bhmt Bloc1s1 Blvrb Brinp1 Bzw2 Capn2 Ccdc47 Ccnd3 Cdh1 Cdsn
Cela1 Cela3b Cenpi Chn2 Clu Cmas Cnot8 Col6a1 Commd4 Copg1 Cops8 Coq2 Coro2b Cse1l Csk CSN1S2AP Ctbp1 Ctif Ctrb1 Cyp2e1 Dad1 Dcp2 Ddx42 Defa5 Dhx35
Dnajc7 Dusp6 E2f2 Ears2 Ebp Efl1 Emg1 Eml3 Eno1 Entpd2 Ercc5 Etv5 Fabp5 Fah Fam149a Fau Fkbp10 Fkbp8 Flcn Fmo1 Gamt Garin2 Gchfr Gga2 Galt
Git1 Glmp Gpc1 Gpr61 Grhl1 Hdac1 Hdac4 Hdac7 Hes1 Hey1 Hey2 Hps4 Hspb9 Idh3b Ier5 Iffo1 Ifi30 Ift70b Inpp5a Itgb1bp1 Jpt2 Kera Kif2c Klk1 Krt1
Lamp1 Leng8 Lim2 Lrif1 Lrrc19 Lrrc74b Maea Mael Map7d1 Mapkapk3 Mars1 Matn2 Mex3b Mex3c Mfap5 Mgat4b Mgst1 Mrpl37 Ms4a1 Mtmr12 Myl12a Myoz1 Nbeal2 Ncapd2 Ndufa2
Ndufb3 Nfe2l1 Nifk Nmur2 Nop2 Npdc1 Nr1h2 Nsmce4a Ntan1 Ntsr1 Nucb1 Oaf Oca2 Olfml1 Olfml2a Otud1 Pdia4 Pex11a Pex13 Pheta1 Pitpna Pls3 Polg2 Pon1 Popdc3
Prelid3a Prss35 Ptp4a1 Pvalb Pxdn Rab11fip5 Rai2 Rangrf Rasa3 Rdm1 Rev1 Rgcc Rnase1 Rnaseh2c Rnf122 Robo4 Rpl7l1 Rps6 S1pr3 Sav1 Sdc1 Sec13 Sec23b Sema4a Serpinf1
Serping1 Sf3b4 Sft2d3 Sftpb Sgtb Sh2d3c Sh3bp1 Sh3pxd2b Sirt2 Slc25a15 Slc30a7 Slc44a2 Slc4a2 Slc6a8 Slc9d1 Smarcal1 Smim7 Snrpd1 Snrpd2 Spanxn4 Spg21 Srpk1 St6galnac2 Sumo2 Tbc1d10c
Tekt4 Tent5c Thap11 Ticam1 Tinf2 Tlcd1 Tmem14c Tmem175 Tmem184b Tnfaip1 Tnfrsf18 Tnp1 Tpsg1 Tpst2 Tspyl5 Tuft1 Txk U2af1 Ube2a Ubqln3 Ulbp1 Vamp8 Vcpkmt Vps26a Vps51
Wdhd1 Wdr36 Wdr38 Wrap53 Xkr5 Ypel5 Zbed6 Zc3h12a Zc3h18 Sp2
